# Transciptomic Smooth Hasmcs Baf60A GSE153447 1

Organism: Homo sapiens
Source: Enrichr library RNAseq Automatic GEO Signatures Human
Set type: genes differentially expressed between conditions of a GEO RNA-seq study

Up-regulated or higher (250):
ACTB, ANLN, ANTXR2, APAF1, ARHGAP11A, ARL6IP1, ASPM, ATAD2, ATP13A3, ATP9A, AURKA, AURKB, BIRC5, BMPER, BPNT2, BRD3, BRD8, BUB1, BUB1B, C21orf58, CAVIN2, CBX5, CCL2, CCNA2, CCNB1,
CCNB2, CCND1, CCNF, CDC20, CDC45, CDCA2, CDCA3, CDCA5, CDCA8, CDH11, CDH6, CDK1, CDK5RAP2, CDK6, CDKN2C, CEMIP2, CENPA, CENPE, CENPF, CENPO, CENPU, CEP55, CERK, CHMP7, CHTF18,
CIT, CKAP2, CKAP2L, CKS1B, CPAP, CREB3L2, CSE1L, CUL4A, CXCL8, DEK, DEPDC1, DEPP1, DIAPH3, DIPK2A, DIRAS3, DLGAP5, DNMT1, DPYSL3, DSEL, DTYMK, DYNLT3, E2F1, ECT2, EGFR, EMP2,
EPN2, ERCC6L, ESPL1, ETS1, FANCA, FANCD2, FANCI, FOXM1, FRS2, FTO, GFPT2, GINS3, GPSM2, GTSE1, H2AX, H2AZ2, HAND2, HDGF, HHIP, HIRIP3, HJURP, HMGA1, HMGB1, HMGB2, HMGB3,
HMGN2, HMMR, HNRNPA3, HP1BP3, INCENP, IQGAP3, ITGA6, ITGAV, KANK2, KDR, KIAA0930, KIAA1549L, KIF11, KIF14, KIF15, KIF18A, KIF18B, KIF20A, KIF20B, KIF22, KIF23, KIF2C, KIF4A, KIFC1, KNL1,
KNSTRN, KNTC1, KPNA2, LANCL1, LGR5, LHFPL2, LIG1, LMNB1, LMNB2, LPGAT1, LRRC8C, LXN, LY6K, MAD2L1, MAP3K4, MAPKAPK2, MARF1, MCM2, MCM3, MCM4, MCM5, MCM7, MEGF9, MELK, MFHAS1,
MIS18BP1, MKI67, MMP1, MXD3, MYBL2, NCAPD2, NCAPD3, NCAPG, NCAPG2, NCAPH, NDC1, NDC80, NEK2, NEMP1, NSD2, NUCKS1, NUF2, NUP50, NUSAP1, PBK, PCDH18, PCLAF, PCNA, PHC2, PHF19,
PIF1, PIMREG, PKMYT1, PLK1, PLK4, POLD1, PRC1, PRICKLE1, PRPF4, PRR11, PSRC1, PTAR1, PTTG1, RAB3B, RACGAP1, RAD21, RAD51AP1, RB1, RCC1, RNASEH2A, RNF26, RNPS1, RRM2, SACK1D, SAT1,
SCARA3, SGO2, SH3BP4, SHC3, SHCBP1, SKA1, SLC14A1, SMAD3, SMC2, SMC3, SMC4, SNX30, SOX4, SPAG5, SPC24, SPDL1, STIL, STMN1, SULT1B1, SVIL, TACC3, TAF15, TAF9B, TBX18, TCF19,
TEK, TFDP1, TJP2, TK1, TMEM245, TMPO, TNS3, TOP2A, TPX2, TRIP13, TROAP, TSPAN8, TTK, TTLL12, TXNRD1, TYMS, UBALD2, UBE2C, UHRF1, VOPP1, WDR1, WDR62, XYLT1, ZWILCH, ZWINT

Down-regulated or lower (250):
AARS1, ACTA2, ADAMTS4, ADM2, AGRN, APLP1, APOE, APOL2, AQP1, ARHGEF2, ARRDC4, ARVCF, ASNS, ATF5, BAK1, BCL2L1, BHLHE40, C1QTNF12, C1R, C3, C4A, CA12, CA9, CACNA1H, CBARP,
CCN1, CCPG1, CD248, CDH24, CDKN1A, CFH, CHAC1, CHRD, CKB, CLIC3, CLSTN3, CNN2, COL11A2, COL15A1, COL1A1, COL1A2, COL3A1, COL5A2, COL9A3, COXFA4L2, CRABP2, CRIP1, CSRNP1, CX3CL1, DDAH2,
DDIT3, DDIT4, DDX60L, DIRAS1, DMPK, DTX3L, ECM1, EEF1A2, EIF2AK2, ENG, EPHA2, EPHX1, ESYT1, FADS2, FAM167A, FAS, FERMT2, FGF11, FGFR3, FTL, GARS1, GBA1, GBP1, GDF15, GLIS2,
GOT1, GPR20, GPX3, GTPBP2, GYS1, H1-2, H2AC19, H2AC6, H2BC21, HELZ2, HES2, HIC1, HLA-B, HLA-C, HLA-E, HSPA9, HSPB1, HSPB7, ICAM1, ID1, IDH1, IER2, IFI16, IFI27, IFI30,
IFI35, IFI44, IFI6, IFIT3, IFIT5, IFITM1, IFITM2, IFITM3, IL32, IRF1, IRF7, IRF9, ISG15, ITGA5, JAG2, JUNB, KISS1R, LAMA5, LAP3, LGALS3BP, LGMN, LMOD1, LUM, LY6E, LYNX1,
MAP3K11, MC1R, MCAM, MCL1, MIDN, MKNK2, MMP19, MOV10, MRAS, MYL9, NCKAP5L, NECTIN2, NEU1, NFE2L1, NGFR, NIBAN1, NNMT, NQO1, NR4A1, NXPH4, OGFR, OSGIN1, P4HA1, P4HA2, PARP10,
PARP12, PARP9, PBXIP1, PCDH1, PCK2, PDGFRB, PEA15, PHGDH, PIK3R3, PLAGL1, PLEKHA4, PLEKHO2, PLOD2, PLSCR1, PML, PPP1R18, PRKD2, PSAT1, PSME2, PTGDS, QPRT, RBCK1, RGS3, RHBDD2, RHOB,
RIGI, RNF31, RP11-295K3.1, SAMD9, SAMD9L, SAMHD1, SARS1, SCD, SEMA3B, SEMA7A, SERPINH1, SERTAD1, SESN2, SHC1, SHFL, SHISA5, SIDT2, SLC12A7, SLC16A4, SLC17A7, SLC1A4, SLC1A5, SLC2A3, SLC31A1, SLC48A1,
SLC6A8, SMARCD1, SNCG, SP100, SP110, SPARC, SPATA2L, SPON2, SPRY4, SQSTM1, SREBF1, STAC2, STAT1, STAT2, STAT3, STMN3, SYNPO, SYT7, TAGLN, TAP1, TAP2, THBS3, TLE2, TMBIM1, TNFAIP2,
TPI1, TPM2, TRAF4, TRIB3, TRIM14, TRIM22, TRIM25, TRIM38, TSPAN11, TUBA4A, TUBB2A, TUBB3, UBA7, UBE2L6, VDR, VEGFA, VGF, VWA1, WARS1, XAF1, YARS1, ZBTB7B, ZNF274, ZNF385A, ZYX

Study: GSE153447
